Dcas9-Based Scn1A Epileptic Crises GSE111436 1
Mus musculus, Enrichr library RNAseq Automatic GEO Signatures Mouse

Study: GSE111436
Set type: genes differentially expressed between conditions of a GEO RNA-seq study

Up-regulated or higher (250):
Eif4g2, Znhit1, Sh3bp4, Sox9, Atp6v0c, Cd24a, Ckb, Gja1, Oaz1, Cst3, Psd, Plaa, Rps27, Dbi, Glud1, Rab1a, Eid1, Rpl18, Polr1d, Ptn, Crmp1, Gpm6a, Hnrnpa3, Ctsl, Fam168b,
Lmo1, Ankrd46, Capzb, Snf8, Marcks, C1d, Lamtor3, Ptov1, Stoml2, Ube2z, Cd63, H3f3b, Ezr, Vcam1, Syn3, Nck2, Nit1, Efhd2, Arf6, Pdcd6, Rap2b, Lmo3, Rps2-ps10, Cav1, Psap,
Smim14, Elk1, Aqp4, Hnrnpa1, Sdhc, Plpp3, Atp5pb, Id4, Lman2, mt-Co3, Srsf1, Paqr8, Ndufa12, Rpl27, Trir, Ppib, Immp1l, Prxl2a, Sdhb, Mlc1, Arl1, Ddah1, Qki, Rpl34, Rps21,
Klf7, Cox8a, Ube2g1, Ndufc2, Dynll2, Csrp2, Uqcr11, Rpl35a, Ppp2r1a, Angpt1, Fut8, Rpsa-ps10, Enho, Actg1, Dera, Nup93, Ednrb, Gna11, Rps10, Nme2, Ahsa2, Mfge8, Rpl3, Fabp7, Paip1,
Cdc42se2, Gm3099, Eif4a2, Ythdf2, Rpl24, Rpl35, Glo1, Inka1, Ube2n, Rab11a, Irf2bpl, Cox7c-ps1, Mllt11, Psma2, Ncs1, Pex19, Dcx, Tmsb4x, Dpm3, H2az1, Grcc10, Maged1, Pcdh20, Mt2, Ube2j2,
Avl9, Klhl23, Fbxo28, Smim30, Dmrta2, Rps9, Dut, Slc38a1, Rnf220, Ssna1, Tm9sf3, Glul, Serf2, Uqcrfs1, Ppp1r14b, Ryk, Impa1, GM43738, Hnrnpk, Rps15a, Myef2, Gpr27, Nit2, Gm10709, H2ac23,
Sf1, Rprm, Tbc1d23, H2az2, Sf3b6, Rpl7, Arf4, Gm2a, Ccp110, Usp18, Ppia, Ran, Slc9a6, Psmb7, Ddx19a, Stmn3, Itm2c, Echdc1, Spcs2, Pfn2, Id3, Dpysl2, Rps11, Rps4x, Rab18,
Psat1, Eci2, Dazap2, Rex1bd, Dnajc16, Igfbp5, Lhx2, Msantd4, Tmsb10b, Adcyap1r1, Unc119b, Slc30a4, Txn1, Rps29, Tubb3, U2af2, Pdik1l, Ulk4, Lars2, Bex3, Tubb2b, Cblb, Gphn, Ywhag, Gpm6b,
Rac1, Sumo1, Snx6, Scd2, Prdx1, Sbk1, Gcsh, Ubqln1, Atp5pf, Hmgb2, Hepacam, Kcne5, Btg1, Timm13, mt-Atp6, mt-Nd3, Mcm3, Fyttd1, Scamp2, Tmx1, Ywhah, 1110065P20Rik, Tab1, Gm2223, Ube2i,
Cdk1, Atp5me, Tmem167, Erhrt-ps, Zfand5, Itm2b, Arpc5, Aldoc, Ubtf, Rlbp1, Akirin1, Src, Igfbpl1, Timcc, Fth1, Wdr82, Ggh, Ptprs, Rcn1, Nyap1, Atp5f1c, Slc1a3, Rplp1, Ctxn1, Marcksl1

Down-regulated or lower (250):
4930555G01Rik, 9930111J21Rik2, Abcb9, AC132444.6, AC182748.3, Acad12, Acp3, Adam15, Adgrb3, Adra1a, Adtrp, Aim2, Akap8l, Ankrd40, Ankub1, Aox1, Ap1s3, Ap3b2, Aqp7, Arhgap31, Arhgef15, Asxl2, Atrip, Bard1, BC025920,
BC106179, Bfar, Bmal2, Brap, C2cd5, C5ar2, C920009B18Rik, Ca5b, Capn6, Cars2, Ccdc171, Cchcr1, Cd200r3, Cd34, Cd59a, Cdc73, Cenpc1, Cenpi, Cep44, Cer1, Chrm3, Ciz1, Cmah, Crb1-ps, Crlf3,
Cspp1, Cyp2u1, Cyp4x1, Dbf4, Dennd1b, Dennd2a, Dhdh, Dhrs7b, Dhtkd1, Dlx6, Dmtn, Dpp10, Dpp6, Dync1h1, E030030I06Rik, Echs1, Eef1akmt3, Egfr, Eif2ak2, Ermap, Exd1, Exph5, Fam229b, Fcgr2b, Fgf6,
Fhip2b, Fn1, Ftsj3, Gemin2, Gemin8, Gga2, Gk5, Glrb, GM10038, Gm10110, Gm11960, Gm12346, Gm13722, Gm14735, Gm14849, Gm14914, Gm15807, Gm16523, GM17555, Gm2011, Gm20589, GM21750, Gm21778, GM21897, Gm28362,
Gm31663, Gm37515, Gm3755, Gm42785, Gm42927, Gm44578, Gm5403, Gm5987, Gm9964, Golgb1, Gpr157, Gpr37, Grk4, H2-DMb2, H2-Q6, H2-Q7, Hacl1, Hdac1-ps, Hyal1, Hyal3, Hykk, Il11, Il17f, Il1rl1, Il2ra,
Itfg2, Jmjd8, Katnip, Ksr2, Lhx4, Lpp, Lrba, Lrrc41, Lrrn4cl, Lrtm1, Ly6m, Maoa, Map1a, Map3k12, Mbd4, Mdm4-ps, Mdn1, Me3, Med25, Mettl14, Mia2, Mme, Mrgprc2-ps, Mrpl45, Ms4a6c,
mt-Nd4l, Mterf3, Myef2l, Mylk4, Mzt1, Nbea, Ncf2, Ndrg1, Ndufs1, Nfat5, Nkx2-1, Nom1, Nomo1, Nopchap1, Nr1h5, Nsun2, Nt5e, Nudt16, Odad1, Olfml2a, Onecut2, P2rx4, Pde4c, Pde6h, Pfas,
Pias4, Pik3c2b, Plcd4, Pld5, Polr3gl, Pou1f1, Ppp1r12b, Ppp1r21, Prdm11, Prim2, Ptges3l, Rab34, Rad1, Rasgrp2, Rbm10, Rdh12, Reln, Rgs4, Rhox8, RP24-77E13.10, Scn1a, Shcbp1, Sik2, Sipa1l3, Six4,
Skint8, Slc17a8, Slc23a1, Slc24a4, Slc7a11, Slc9a7, Slc9a8, Slco2a1, Slfn5, Slx1b, Smco1, St3gal1, St7l, Stap1, Sympk, Syt12, Tepsin, Tes, Tfcp2l1, Thap6, Tk1, Tmbim1, Tmbim7, Tmem219, Tmem245,
Tmprss11a, Tnfrsf10b, Topbp1, Tpsg1, Trim6, Tyms, Uevld, Usp17la, Usp19, Uty, Veph1, Vmn1r-ps63, Vps50, Ybey, Zbtb26, Zcwpw1, Zdhhc21, Zfc3h1, Zfp30, Zfp457, Zfp459, Zfp488, Zfp582, Zfp953, Znrf3
